Silenced gene: HSD17B4
Species: Homo sapiens
Database: CM4AI KOLF21J CRISPRi Gene Perturbation Atlas, Harmonizome

Up-regulated genes (241):
AACS, ABCC4, AGBL4, AGO2, AGTR1, ALDH3B2, ALDOB, ANKK1, ANKRD30BL, AOC2, ARHGDIG, ARHGEF15, ARHGEF5, ASB9, ATOH8, BAIAP2, BHLHA9, BLNK, C11orf16, C12orf71, C19orf67, C1QTNF9B, C22orf31, C22orf42, CAMK2G,
CBY2, CCDC124, CCDC192, CCDC47, CCDC80, CCDC83, CCN3, CCN6, CD209, CD300E, CDH10, CELA1, CFAP61, CFB, CHI3L2, CIP2A, CLDN14, CLDN22, CLEC20A, CLEC2B, CNOT10, CNTNAP4, COL20A1, COLEC10, CPLANE2,
CRABP1, CSNK2A2IP, CSTL1, CTXN2, CWC22, CX3CR1, CXCL14, CYP2D6, DCST1, DEFB131B, DIXDC1, DND1, DOK7, DQX1, DRD3, DRP2, DUS2, DYNLRB2, EBI3, ELAPOR2, EMP1, ESYT1, FABP1, FADS6, FANCB,
FHL3, FMOD, FOXC1, GBA3, GBX2, GDF7, GFAP, GOLGA8R, GORAB, GPR146, GXYLT2, H2BW2, HDAC9, HOXD1, HUS1B, IER5L, IGFBP4, IGFBP7, IGSF22, ILF3, INSM1, IRAK2, IRF5, KCNAB1, KCNK16,
KHDC1L, KLK15, KRT23, LDHAL6B, LGALS4, LMBRD2, LOC114841035, LRRC24, LRRIQ3, LRRIQ4, LY6H, MAEL, MAGED2, MAGED4, MB, MBLAC2, MCHR2, MCOLN3, MESP1, MGAM2, MLIP, MROH5, MSANTD1, MSMP, MTG2,
MUL1, MYEOV, MYH15, NAT16, NGFR, NIM1K, NLRP8, NME8, NPC1L1, NR1H2, NUCB2, ODF4, OLIG1, OR13A1, OR2A1, OR2D3, OR3A1, OR51M1, OR56A4, OR6C2, OTOL1, OTULINL, OVOL1, PANO1, PARM1,
PAX6, PCDHA7, PCDHGB1, PDF, PDHA1, PDYN, PITX1, PKDREJ, PLA2G2C, PLA2G4E, PLEKHA5, PLGLB2, PMEPA1, PNLIPRP1, PNLIPRP2, POU3F3, PPP1R27, PROZ, PRSS22, PSORS1C1, PTGDR2, PTGIR, R3HDML, RAD21L1, RAET1E,
RETNLB, RGPD4, ROM1, RRM1, SAMD9, SCGN, SCN2B, SEC14L3, SERPINB3, SH3PXD2A, SLC22A25, SLC28A3, SLC35G6, SLC45A2, SLC48A1, SLC6A2, SMPD1, SMYD1, SOWAHB, SOX18, SP100, SPDYC, SPEGNB, SPINK4, SPINT3,
SREBF2, SST, STX1B, SUCLG2, SUCO, TBC1D3I, TEX38, TFCP2L1, THEMIS, TM4SF20, TMEM132D, TMEM143, TMEM45B, TMEM52B, TMIGD3, TMPRSS13, TP63, TPRX2, TPTE, TRPC5OS, TRPM5, TRPV6, TTC36, TYROBP, UBE2K,
UBE2S, USH1G, USP46, VCAM1, VGF, VSIG10, WEE2, WFDC11, XKRX, YIPF7, ZACN, ZAR1L, ZC3H12D, ZNF534, ZNF587B, ZNF98
